Organism: Homo sapiens
Source: Harmonizome dataset NIBR DRUG-seq U2OS MoA Box Gene Expression Profiles
Set type: drug perturbation
Association: gene-drug perturbation associations by differential expression of gene following drug perturbation
Measurement: gene expression by RNA-seq

Increased expression (302):
EIF4EBP1, CCND2, NUPR1, PYCR1, ATF4, RPS28, SQSTM1, RPL13A, FTL, SLC1A5, RPS19, CD63, SERF2, RPS18, TPT1, ID1, TSPO, MXD4, MRPL13, FTH1, KRT34, RPS2, AKR1A1, GRINA, RPL4,
ITM2C, RPL3, RPLP1, RPL19, PHGDH, FKBP9, YIF1A, DDIT4, TMEM134, KRT81, FES, ZNHIT1, HRNR, PRAF2, RPS11, RACK1, SLC3A2, TMEM219, NME2, SURF1, ACTR1B, RPL9, BAG1, PCK2, RPLP2,
RPL18, MPG, ETHE1, SELENOM, RABAC1, SLC33A2, RPL29, SLC25A39, ASS1, SFTPA2, RPL15, NPDC1, DNPEP, RPL18A, TXNRD1, MRPS21, KRTAP2-3, UROD, S100A6, ATP5F1E, NME1-NME2, CORO1B, LAMTOR2, NOP53, CHPF,
PMEPA1, GRHPR, LY6E, NNMT, SUN3, COMMD6, DMKN, GABARAP, PSORS1C1, RPL12, VAT1, SH3BGRL3, RPS10, RHOG, P4HTM, APRT, PRDX5, SDC3, MAGED2, VPS28, CIB1, RNPEPL1, CHAC1, RPSA, EEF1A1,
TIMP1, WBP1, MCRIP1, RPL36, EIF3G, ABHD14B, TMSB10, COMT, UBXN1, NPC2, FAAP20, C19orf33, SLC6A8, RPS8, TSTD1, SYNGR2, TXNRD2, EIF1, UBXN6, GDF15, DUSP3, MZT2B, RAB32, BCAT1, LGALS3BP,
RRAS, TMED3, TMEM120A, NMRK1, BLVRB, IL18, TSEN15, MPLKIP, SMDT1, LRRC41, RPL37, CST3, ZNF593, TIMM8B, RPS15A, SDC4, BEX2, PHF24, TRAPPC6A, TOM1, RPL7A, TADA3, AIG1, OST4, HLA-E,
YIPF3, MAFF, NBEAL1, TOLLIP, DHRS3, HCFC1R1, SLC67A1, NDUFAF3, ALKBH7, RPL22, RPS4X, ERCC1, TRIM16, HMOX1, SNRPN, CCS, CSRP1, NCBP2AS2, MYL9, SAMD4A, NACA, DNAJC4, SCAF1, DNHD1, RFNG,
EIF3L, SLC25A3, DOK7, JTB, HEXA, GRN, PEX39, ABHD4, NFATC1, RHBDD2, SNAPC1, DNPH1, MGST3, NME3, YBX3, NAT9, SPCS1, COX6B1, METRN, TLE5, PLCD1, TMEM147, RPL8, SNX17, HDDC3,
ERP29, RPS15, CTTN, PSAT1, RPL34, DDOST, FLII, MAPT, CTSD, MXRA7, JDP2, CEBPD, BBC3, RPS3A, MAP2K3, CLU, UBA52, MSRB2, LRP10, DALRD3, RPS7, CCND1, TRNP1, LAMTOR4, TRAPPC3,
ARL2BP, MRPL40, S100A10, SHARPIN, CD44, KRT7, NUTF2, PCSK1N, NDUFB7, RSL24D1, HPS1, MIMS2, SLC35D2, STK16, FRG2C, FAM241B, VSTM1, PPIB, YBEY, MYL5, IFT20, ARFGAP1, HTATIP2, TRIB3, MCRIP2,
PCBD1, DGAT1, OXLD1, MAF1, ORAI2, RPL27A, GDAP1L1, FAM3A, RPL26, CDPF1, RPS5, SMOX, NBDY, COX7A2L, SERPINE1, YIPF2, EIF3H, AMPD2, SAT2, PCID2, TRAF1, IZUMO4, GLRX, ALG3, F12,
GNPDA1, RPL6, CSTB, CDC42EP1, EIF3F, ZFPL1, SSR3, EFEMP2, CSAG3, TAF10, WDR46, MYL6B, DGUOK, RPL5, PYCR3, ARRDC1, VSIG2, TKFC, MRPS16, AVPI1, NUDT22, COPE, EBF4, PSPH, HS1BP3,
AP3D1, SELENON

Decreased expression (524):
RRM2 DHRS2 CENPM TUBB GINS2 BIRC5 PCLAF TUBB4B UBE2C TK1 TUBA3C MYBL2 MCM3 STMN1 TUBA1B MCM7 TYMS CDCA3 CDCA5 HJURP TROAP TOP2A CDT1 KIF2C AURKB
PHF19 CSE1L TACC3 NCAPH2 TFDP1 FEN1 DNAJC9 TPX2 MELK CDC6 CDCA8 APOBEC3B DTYMK MCM5 ASF1B TPI1 E2F1 POLA2 FANCA PIF1 MKI67 CDCA4 CDC20 MXD3 ARHGEF39
ZWINT HNRNPAB CCNE1 PKMYT1 CDC45 HNRNPD PDXK KIFC1 PSRC1 MCM4 AURKA SLC25A15 JPT1 CENPF CENPX PLK1 CDCA2 CXCL14 KIF22 TUBA1C TCF19 HAUS8 KIF4A SIVA1 MTHFD1
CDKN2C SUV39H1 CENPO CENPN PTMA KNSTRN DLGAP5 DNMT1 SPAG5 PIMREG TRIM28 PSMC3 CALR RFC2 RANGAP1 CCNA2 HIRIP3 LRIG1 SMC4 PRR11 RHNO1 SNRPB CALM2 CCT7 NAP1L4
SAC3D1 MCM6 KIF18B PRC1 LRR1 RBM3 CCNF ENO1 SRSF2 POLE PDZD2 XRCC6 TRIP13 CHAF1A HDGF YWHAH UQCC2 ITFG2 LDHA PPM1G NUP62 CCNB1 CKS1B RECQL4 NUDT15
RANBP1 TMEM97 TUBB2B REXO2 PBK POP7 CDK1 SKA1 ESPL1 NCAPD2 DNAJC5 TUBG1 KCNJ3 MEPCE CKAP2L SRSF3 HSP90AB1 GTSE1 BUB1B YWHAQ LMNB1 BMP4 CDC25A PI4KA CEP55
PPIE FUS SLC12A7 DCTPP1 HMGB2 SHCBP1 ACTG1 POC1A CCNB2 CHTF18 TPM1 ESCO2 PRIM1 TBCD SNRPA KIF11 PSMC3IP POLR1B KPNB1 RAD51 FANCD2 LOC112694756 RMI2 HNRNPA2B1 TMED1
TEDC2 PARP2 PRPF8 SNRNP25 HEXIM1 FOXM1 EME1 CENPH ANP32B KRT75 RFC5 DTL SRSF7 CLSPN KPNA2 RRM1 MRPL14 POLR3K UBE2S TICRR HNRNPH1 PTTG1 CENPU SDF2L1 CDC25B
SF3B3 STIL PTBP1 RBM10 HNRNPA1 DYNLL1 SACK1D SNX5 KIF23 REXO5 CDKN3 FN3KRP RACGAP1 GLS2 RBM39 POTEF XPO1 NOP56 HMX2 GTF3C5 ANAPC7 MEA1 C1QTNF2 COMMD4 TRAIP
KIF20A PSMC5 HAPLN1 TTF2 CDC25C SKA2 TFRC RAD54L PMF1-BGLAP EDN2 TIMELESS CBX2 XRCC3 CNOT9 CDKN2D ILF2 RAN CENPW SFPQ RAB15 RBL1 DPYSL3 NES FHOD1 ARL6IP1
REEP4 DMAC2 NDUFAF8 PAF1 EIF3B PSMD8 RNASEH2A HAPLN3 TMPO NOL12 MARCKSL1 USP39 ELAVL1 RRP36 DNAJB1 SPC25 GINS1 UQCRC1 SLC29A1 POLD1 CHURC1-FNTB CDK2 FANCG RNPS1 CCND3
PGRMC1 TANK GINS4 ELAC2 CKLF CBX3 MGME1 WDR76 FANCI PFDN1 HAUS7 MRPL57 ANLN TMSB15B DENR PMM1 SAE1 LMNB2 NUP188 NDC80 FAM111A SMARCB1 PRPF19 JPT2 VPS72
EIF3C EIF2S1 DDX24 TRMU TUBGCP3 ARHGAP19 WDR5 ADI1 CYCS NASP FANCE CHD4 MCM10 RFWD3 PCBD2 CENPA ARL4C SAFB DSN1 BUB1 EXO5 TMEM109 BUB3 EPHB3 PPIF
SSRP1 CRABP2 POLE4 SUMO2 EDARADD ILF3 KIF24 PLCXD1 DEK C1orf35 TEDC1 PFKP PPP1CC SMTN TP73 UBB WDR62 VPS51 MRGBP TUBB6 NIN NCKIPSD UBE2T RBBP4 BLM
OSGEP SMARCA4 RCOR3 ABHD11 BCL2L12 CKAP5 SUN2 C5orf24 DDX3X WEE1 PRDX1 SZRD1 SRSF1 TPST2 CHAMP1 PCNA FST OTULINL PNPLA2 MYH9 GMNN DNAJC8 NTMT1 MRM2 COX8A
MAB21L4 ADORA2B MRPL58 KANK2 ANAPC15 SERBP1 ECHS1 CTDSPL RBX1 TNS3 SDC1 CANT1 DONSON DDX54 SNRPG ZNF511 MRPL37 RAD9A HRCT1 TOP3A CENPE TMEM160 GPSM2 THOP1 TLN2
NFATC2IP SPTB KTN1 SAP130 GET4 ATAD5 ORC6 MED6 KRT15 CS MCRS1 MAPK1IP1L TUBA1A ERAL1 BAZ1B SLC25A10 RNF34 CD70 NIF3L1 PAQR4 FAM110A PARP1 RNASEH2C ATP6V0B KLHDC4
DGCR8 CAPN2 PPP1CA ENC1 CTPS1 BRCA1 F2R CCNI ASRGL1 U2AF2 SMCHD1 HERC2 ARHGEF40 HR VDAC3 NONO ADRM1 PSMD2 PACSIN3 TGM2 CDC42EP4 AMPH SH3D19 PPM1D CNOT1
RNF26 APLP1 CSNK2A2 EPC1 SLBP PRIM2 MANF SGO1 ABHD12 POLK TOPBP1 HNRNPUL1 MAP3K20 RPP30 AUNIP MED16 ACOT7 ELP6 AFG3L2 PTS RELT TMEM255A MYO19 CARHSP1 ARHGAP11A
USP37 HYLS1 E2F2 NRM AFMID HNRNPU SF3A3 CFAP20 IBA57 CEP76 KIF15 CHEK2 STARD8 HDLBP CCDC12 POMT1 GLO1 FASTKD4 GEMIN4 MICALL2 UACA HSPA14 UBN1 FBXO5 TOE1
RAD51C PRPF4 ZNF207 SARS2 PTRHD1 ZMYM3 NCAPH MOV10 CBFB SOX17 SUPT16H WBP11 MRPL49 RAP2B APEX2 DSCC1 WDR82 HNRNPDL CKB COMMD9 COQ5 RBM23 VANGL1 HSPD1

Set: AE-04-SN76_10uM
Dose=10uM, Palbociclib, CDK4 Inhibitors;CDK6 Inhibitors targeting CDK4, CDK6 (Novartis, 5330286)
Link: https://pubchem.ncbi.nlm.nih.gov/compound/5330286
